# AE-32-UP21_0.01uM

Organism: Homo sapiens
Source: Harmonizome dataset NIBR DRUG-seq U2OS MoA Box Gene Expression Profiles
Set type: drug perturbation
Association: gene-drug perturbation associations by differential expression of gene following drug perturbation
Measurement: gene expression by RNA-seq

Dose=0.01uM, Cinaciguat, Soluble Guanylyl Cyclase (sGC) Activators;Soluble guanylate cyclase activator targeting GUCY1A2, GUCY1A1, GUCY1B1 (Novartis, 9808022)

Increased expression (18):
- UQCR10 (ubiquinol-cytochrome c reductase, complex III subunit X)
- RPL35 (ribosomal protein L35)
- RPLP2 (ribosomal protein lateral stalk subunit P2)
- RPL18A (ribosomal protein L18a)
- C19orf33 (chromosome 19 open reading frame 33)
- ELOB (elongin B)
- LGALS1 (galectin 1)
- CDC20 (cell division cycle 20)
- RSL1D1 (ribosomal L1 domain containing 1)
- APRT (adenine phosphoribosyltransferase)
- CISD1 (CDGSH iron sulfur domain 1)
- TIMM44 (translocase of inner mitochondrial membrane 44)
- LMNA (lamin A/C)
- HSPB1 (heat shock protein family B (small) member 1)
- TUBB4B (tubulin beta 4B class IVb)
- TBCB (tubulin folding cofactor B)
- RPS15 (ribosomal protein S15)
- EIF5AL1 (eukaryotic translation initiation factor 5A like 1)

Link: https://pubchem.ncbi.nlm.nih.gov/compound/9808022
